Organism: Rattus norvegicus
Source: Enrichr library TG GATES 2020
Set type: genes differentially expressed in rat or human cells and tissues after a compound
Resource: https://toxico.nibiohn.go.jp/english/

Genes (328):
Abhd1, Abhd15, Abhd16a, Abhd6, Ablim1, Ablim3, Acat2, Acbd6, Aco1, Acot1, Acot12, Acot2, Acot3, Acot4, Acot7, Acot8, Acsl3, Adam22, Adamts7, Adcy10, Adipor2, Aig1, Akap1, Akap5, Akr1c3l1,
Alcam, Aldh1a1, ALDR5, AMD2, Angptl4, Ankrd28, Ap3m1, Apol9a, Aqp3, Arhgap24, Arhgap26, Arhgef10l, Arl13b, Arrdc3, Arsb, Asb5, Bbs2, Bfar, C2h4orf46, Cacna2d3, Cacnb2, Cadm1, Caprin1, Cbx1, Ccl21,
Ccnd1, Cd320, Cdca7, Cdt1, Cenpl, Chkb, Ciao2b, Cidea, Cirbp, Cited2, Cldn3, Clmb, Colq, Cmtm8, Col1a1, Corin, Cpt1b, Cpt2, Crat, Creb3l3, Crip1, Crls1, Crot, Cyfip2, Cyp4a1,
Cyp4a3, Dact2, Dag1, Dcaf6, Decr2, Dhdds, Dio1, Dnajb6, Dusp1, Dusp5, Ech1, Eci1, Eci2, Edil3, Efna5, Ehhadh, Eif2b3, Elovl6, Emc6, Enc1, Epha2, Erc1, Erg28, Ero1b, Etl4,
Extl1, Fabp7, Faf2, Fam111a, Fbxo21, Fitm2, Fmo3, Fn3k, Fnip2, G0s2, Gadd45a, Gale, Gck, Gclc, Gclm, Gde1, Ggt1, Glcci1, Gls, Glyatl2, Gmcl1, Gnat3, Golph3l, Gpam, Gpcpd1,
Gpd2, Gsn, Gtf2b, Gucy1b2, H6pd, Hacl1, Hadha, Hadhb, Hdc, Hectd1, Hipk2, Hjv, Hlcs, Hmgcs1, Homer1, Hsdl2, Hsf2, Hycc2, Id1, Id4, Idi1, Igdcc3, Il1r1, Ildr2, Impa2,
Inpp1, Inpp5f, Itga1, Ivns1abp, Jun, Kat2b, Klf10, Klf11, Klf12, Klhdc7a, Krt19, Krt23, Lactb2, Lgals8, Lgr4, Lims2, LOC100909928, LOC102546784, LOC102550246, LOC102555690, Lpcat3, Lrig3, Lrrfip1, Lysmd4, Lyst,
Magi3, Map2k6, Map7d1, Mcrip2, Mdfic, Me1, Me3, Mecom, Mgll, Miox, Mlc1, Mlycd, Mpdz, Msmo1, Mtap, Mvd, Myo5b, N4bp2, Nabp1, Nbn, Nceh1, Nfe2, Nfkbib, Nim1k, Noct,
Nr2c1, Nt5e, Oaf, Olr59, Optn, Omd, Osbpl11, Palm2akap2, Pank1, Pctp, Pde4b, Pdk4, Pdp2, Pdxp, Per2, Pex11a, Pex14, Pex19, Pex3, Pgrmc2, Pkp2, Plaat3, Pld1, Plekhb1, Plin2,
Plin5, Plk2, Pmepa1, Pmvk, Ppcs, Ppm1k, Ppp1r3b, Ppp2r2d, Ppp2r5e, Prim2, Prlr, Ptpa, Ptpn4, Qpct, Rab30, Rab40b, Rab9a, Raph1, Rbpms, Rfx7, Rhob, Rhof, Rhpn2, Riox1, Rnf126,
Rnf169, Rpp25, Rps6ka5, Rrs1, Rtn4, Rtn4rl2, Rufy3, Rxrg, S1pr1, Sephs2, Serpina3m, Serpina5, Sfmbt2, Sgms1, Sh3bp4, Sh3gl3, Sh3yl1, Siah2, Simc1, Slbp, Slc16a1, Slc16a12, Slc16a6, Slc22a23, Slc22a5,
Slc25a20, Slc25a42, Slc25a48, Slc37a4, Slc41a2, Slc46a3, Slc4a4, Spmip11, Sqle, Srgap2, Ssh3, Stbd1, Stk24, Stxbp6, Tbc1d31, Tbccd1, Tbl1xr1, Tent5c, Tesk2, Tfpt, Timm10b, Timm9, Tlcd4, Tmem120a, Tmem14c,
Tmem252, Tmem82, Tnfaip3, Tnfrsf12a, Topbp1, Tor3a, Tp53i13, Tpst2, Trmt61a, Tsc22d1, Txnip, Tysnd1, Ubd, Ugp2, Uqcc6, Usp10, Usp54, Usp6nl, Vcl, Veph1, Vnn1, Vwa8, Whamm, Wipi2, Xiap,
Yaf2, Zbtb20, Zfp697

Set: 6hr fenofibrate
